Organism: Homo sapiens
Source: Harmonizome dataset NIBR DRUG-seq U2OS MoA Box Gene Expression Profiles
Set type: drug perturbation
Association: gene-drug perturbation associations by differential expression of gene following drug perturbation
Measurement: gene expression by RNA-seq

Increased expression (16):
CCT7, LTA, VPS28, EIF5AL1, KRT17, COX8A, SNRPB, PTCD1, COX6B1, COPZ1, RPL37A, NDUFB10, NDUFA11, RPS16, UBE2C, NME1

Decreased expression (18):
SLBP, EXT1, RPS8, ARL8A, ITM2C, NADK, FBXO22, POMGNT1, DHRS2, ORC6, CLPTM1L, MRPL34, SLC38A2, TADA3, MTHFD2, MICAL2, SYTL3, DYNC1H1

Set: AB-96-XV75_0.01uM
Dose=0.01uM, Dapsone (Novartis, 2955)
Link: https://pubchem.ncbi.nlm.nih.gov/compound/2955
